# GSE161959 1 V 0 ATOVAQUONE HUMAN

Organism: Homo sapiens
Source: Enrichr library RummaGEO DrugPerturbations 2025
Set type: genes differentially expressed after treatment with a drug or compound
Resource: https://rummageo.com/

Up-regulated or higher (17):
CYRIA RNF150 RPL14 TUFM DSTN ASTN2 STOM CSAG3 METTL9 ERICH6 MAP3K9 RPL3 SLC30A3 LDHD EPPK1 SLC48A1 FKBP3

Down-regulated or lower (9):
EBF1, MYB, PITPNM2, SMARCA2, LUC7L2, FUS, CRYBB1, NEMP1, FBLN7

Study: GSE161959
